Organism: Homo sapiens
Source: CM4AI KOLF21J CRISPRi Gene Perturbation Atlas, Harmonizome

Up-regulated genes (222):
SAMD5, ARGFX, OR56B1, IL21R, MSLN, PCDHB9, PCDHA11, BMAL2, CGB7, PMCH, ABHD10, POPDC2, LDHAL6B, OR8A1, FSHR, PTH2, EXOC3L4, PCDHB7, OR2AT4, ZNF804B, NAA30, CRYGC, FAT1, PRSS53, TMCO5A,
PARP3, ACTL7A, MTUS1, TMEM45B, DDX60L, FAM110A, RNF227, CENPH, TOPAZ1, SPDYC, NDP, WT1, PTH, CLXN, CFAP45, GALNTL5, SERPINA11, GPR52, TDRD6, DUSP29, FASTKD4, CEP295NL, ZNF700, TRPV6, OR5K1,
GPR151, DLK1, TCF4, C20orf202, RSPO3, TMEM238, MSMP, TAT, TCEA3, TMEM121, CPO, KCNE4, MS4A6E, GIPC3, TRA2B, MISP, MYOM3, NGB, ZACN, ZBTB42, AADACL3, GRM2, OPALIN, NTS, CPED1,
COG5, FOXI2, ENPP6, SLC36A3, HAND1, LAIR1, ZP1, SERPINE1, RAP1B, BLCAP, HECA, SACK1G, IL19, COL11A2, WFDC8, RIMBP3C, BIRC7, GPATCH8, SIRT7, FFAR4, LHFPL2, CLPS, NFKB2, TG, PSAPL1,
GSTA1, XCL1, LSP1, FBXO47, NLRP2, EOMES, TRAPPC2L, AVPR1B, KCNJ9, LIPT1, SCNN1D, SPATA7, L2HGDH, PTPRH, ARHGAP20, ATOH7, DMRT3, CCL24, BFSP2, PADI3, GABRA6, SLC22A2, ARL14EPL, RTL5, NPIPB8,
ZSCAN29, QSER1, CEP135, ORC3, SPATS1, COL6A5, GDF9, R3HDML, DQX1, IL17REL, BOD1L2, CXCL1, CEACAM16, CD163, TBX10, PCDHA7, STAP1, MOGS, TNFSF4, SAG, ANKRD46, SPINK13, TIPARP, NDRG1, ANTXR2,
ABCB11, FLI1, SPTLC2, IMPG1, CCDC70, TNFSF8, IGFL3, NPC1L1, GJA9, IL5RA, SMPD1, ZMYND15, ASB5, MS4A12, ACE2, NTRK2, PGC, DRC9, DSPP, INTS11, ZNF614, PPP1R3A, DUXB, ZNF865, OR52H1,
RIMBP2, ROBO4, PABPC4, FAM9B, FNDC7, TNIP3, NMNAT3, CFB, TMOD4, SPDYE11, KCNA6, PPP1R14D, C7orf57, ADAMTSL5, SOWAHA, PLEK2, DEFB136, AR, EFR3A, CAPN9, FOXD1, SCNN1B, SPDYE6, HLF, ACKR5,
SLC29A4, HTR3C, FOXG1, RGS13, H3C13, CLDN9, CSRNP3, OTC, SPI1, CYP4B1, CFAP299, USP51, OR51I2, FAM53A, ZSWIM2, ERICH4, TGM6, NRXN1, CELA2A, PRR18, USP9X, PCDHAC2

Silenced gene: KCTD11
